Organism: Homo sapiens
Source: Enrichr library LINCS L1000 Chem Pert
Set type: genes differentially expressed after treatment with a drug or compound
Resource: https://clue.io/

Up-regulated or higher (29):
AASS, ABCA5, ACTB, AICDA, AP3S2, ARRB2, ATG9A, ATP6V1E1, BRD4, CCHCR1, CD320, CORIN, DDX43, DTNB, DVL1, EPS8, GFAP, GGCX, HLA-DMA, IMPG1, ITGB3, LINC01565, NPBWR2, NR2F6, PIP4K2C,
PMP22, PNLIPRP2, RASGRF1, XPNPEP2

Down-regulated or lower (67):
PLXNA1, ANKRA2, AOAH, KIAA0509, PLEKHH3, ATP2C1, PLXND1, SERPINB3, ZNF783, SRGN, TGM2, APMAP, ADAMTS7, CPNE3, ATRX, CRB1, CMPK1, SLC38A6, PLXNB1, IL1R1, RINT1, OSGIN1, ERBB2, AKR1C1, RNASEH2A,
ZNHIT6, SLC30A10, CDC14B, GOLGA4, SLC22A1, PLSCR4, IL16, RFC2, BCAT2, SSTR3, TMEM132A, CCDC91, PODXL, RIMS2, PRKCI, CALU, CD24, IDH1, B3GALT1, ARHGAP35, TM9SF1, ZWILCH, PLSCR1, ATP5MJ, ZNHIT2,
IDH3G, IL17RC, P2RY13, ITGB5, PLSCR2, ZNF79, MOG, SLC29A1, ACSBG1, ZNHIT3, CRY2, KRT31, HLA-DRA, ABCE1, CFLAR, RFPL2, NFIL3

Set: CPC007 HA1E 24H-BRD-K01578344-10.0
